Organism: Rattus norvegicus
Source: Enrichr library TG GATES 2020
Set type: genes differentially expressed in rat or human cells and tissues after a compound
Resource: https://toxico.nibiohn.go.jp/english/

Genes (337):
Aacs, Abat, Abca8, Abcc2, Abcd3, Abhd2, Abhd3, Acat2, Acbd5, Acot13, Acot2, Acsl1, Adgrf5, Adh4, Adhfe1, Adora2a, Adss1, Agmat, Akap5, AKR7A5, Aldh1b1, Aldh1l1, Aldh5a1, Alox5ap, Amigo3,
Dao, Aox1, Apmap, Apon, Arhgap24, Ass1, Atg16l2, Atosa, Atp11c, B4galnt1, Bbs2, Bcl3, Bcl6b, Bdh1, Bdh2, Bphl, Bst2, C4bpa, C4bpb, Ca3, Ca5a, Calu, Cav2, Cbr4, Ccdc107,
Ccl21, Ccng2, Cd163, Cd300c2, Cd63, Cdc42ep3, Cds1, Cela1, Cep295, Ces1c, Ces1d, Ces1e, Cgref1, Chic1, Chodl, Clybl, Cmbl, Coasy, Coq10a, Cpped1, Cpt2, Creld2, Crem, Crot, Cryz,
Csf3r, Cxcl13, Cyp1a2, Cyp26b1, Cyp2d3, Cyp2d4, Cyp2e1, Cyp2j4, Cyp3a23-3a1, Cyp4a1, Cyp51, Cyp8b1, Dbt, Dcn, Ddhd1, Dele1, Dnajb11, Dsc2, Echdc3, Ehhadh, Lbp, Elapor1, Elovl5, Emilin1, Eprs1, Eps8l2,
Ethe1, Extl1, Fdxr, Fech, Fer1l5, Fga, Fgfr2, Fgl1, Fkbp11, Fmo1, Fndc3b, Gas6, Gbe1, Gclm, Gga2, Glipr1, Gls2, Glyatl2, Gmppb, Gnat1, Golt1a, Gpr108, Gpt, Gpt2, Grk5,
Gstm7, Gucy1a1, Gulo, Hemk2, Hmgcs1, Hnrnpu, Hoga1, Homer1, Hook3, Hsd11b2, Hsd17b10, Hsd17b2, Hsp90b1, Hykk, Hyou1, Id4, Idi1, Ier5, Ifitm3, Ifnar2, Igf2bp3, Igfbp7, Il13ra2, Il1r1, Il1rn,
Il7, Inmt, Insig2, Irak3, Irf6, Isyna1, Jak3, Jam2, Junb, Khk, Klc4, Klhdc7a, Klhl7, Kng2, Krt18, Kynu, L2hgdh, Lcn2, Lhpp, Lin7a, LOC100911033, LOC100912093, LOC100912167, LOC102546572, LOC102554026,
LOC102557498, Lonp2, Lrrc59, Lrrn4, Ltc4s, Macrod1, Manf, Map2k6, Mcam, Mdp1, Meox2, Mettl15, Mfhas1, Mgll, Mgmt, Mgst3, Micu3, Mif, Mmp14, Mmp15, Mrpl14, Mst1, Mturn, MUP8, Mx2,
Myorg, Nacc2, Nat8f4, Nav2, Ndrg2, Ndufs3, Nek6, Nfat5, Nfib, Nherf1, Npdc1, Nr1i3, Nt5e, Ociad2, Orm1, Osbpl11, Paqr7, Pard3, Pcca, Pcmtd2, Pcolce, Pcsk5, Pcsk9, Pdk2, Pdzph1,
Pex11a, Pglyrp1, Pkia, Pla2g2a, Plxnb1, Pm20d1, Pm20d2, Pnkd, Polg2, Ppia, Ppif, Prodh1, Prps2, Prss23, Ptgr1, Ptpn4, Ptprd, Ptprm, Pxmp4, Rabggta, Rad23a, Rbfa, Rdh5, Rdx, Rgs5,
Rhobtb1, Rhpn2, Rnase4, Rnaseh2c, Rnf125, Rnf152, Rnpepl1, Rpia, Rwdd3, S100a8, S100a9, S1pr2, Sat2, Sbno2, Sdf2l1, Sec11c, Selenbp1, Sell, Sema3c, Serf1, Serpina11, Serpina3n, Serpine2, Sez6, Simc1,
Sirpa, Slc11a2, Slc13a4, Slc16a1, Slc25a21, Slc27a5, Slc39a14, Slc44a1, Slc45a3, Slc46a3, Slc4a4, Slco1a4, Slco1a6, Smoc1, Smtnl2, Soat1, Sorl1, Sparcl1, Spink1, Spon2, Sqle, St6galnac2, St8sia1, Stat3, Steap3,
Stfa2l2, Strbp, Sugct, Syngr1, Tceal1, Tdp2, Timm44, Timp1, Tkt, Tmed3, Tmem106b, Tmem140, Tnfrsf1a, Tpm4, Tppp, Trim2, TRIM34B, Trmt61a, Ttc23, Ttc36, Ubash3a, Ubd, Ubr3, Ugcg, Ugp2,
Uqcc6, Urad, Veph1, Vipr1, Vnn1, Vps13b, Wfdc21, Xpnpep2, Zbtb20, Zfp292, Znrf1

Gene list: 3d IM
